Organism: Mus musculus
Source: Enrichr library TF Perturbations Followed by Expression
Set type: genes differentially expressed after knockdown, knockout, mutation or overexpression of the named gene
Resource: http://www.ncbi.nlm.nih.gov/geo/

Up-regulated or higher (289):
Hsp90aa1, Dhx15, Iglc2, Hnrnpab, Laptm4a, Itgb1, Tuba1b, Ep300, Mal2, Ccni, Ppic, Eif3d, Eif3a, Vim, G3bp2, Tns1, Cavin2, Hmgb1, Atp1a1, Gpx4, Tspan2, Snx7, Cdc42, Emb, Acat1,
Sgk1, C4b, Stag2, Idh1, Prnp, Slc29a1, Hdac1, Rhoj, Anxa4, Pgrmc1, Ube2d3, ADSS, Nckap1, Ddx3x, Rbbp7, Rab7, Il5, Clint1, Aplp2, Pecam1, Scarb2, Tpm3, Uso1, Rpl4, Cd36,
Zfp36l1, Rpl7, Vcp, Rpl15, Copz1, Srsf6, Tacc2, Exph5, Cat, Fmo2, Ptma, Trappc8, Smurf2, Eif5a, Rpl10a, Ybx3, Eif4b, Pcna, Emp2, Zc3h14, Clu, Atp1b1, Naxd, Morf4l2, Jak1,
Naca, Atp5f1b, Fbxl5, Osbp, Pabpc1, Cct5, Pcmtd2, Cldn18, Rpl34, Lap3, Macf1, Clic4, Sdcbp, Vwa5a, Timp3, Xpo1, Ran, Dcn, Cnbp, Suclg2, Fndc3b, Txnip, Stt3b, Eef2, Rps12,
Ranbp9, Wwtr1, Itpr1, Hnrnpf, Hsp90ab1, Tmbim6, M6pr, Jchain, Eif3c, Mbnl2, Foxf1, Rpl32, Capzb, Msn, P4hb, Prkar1a, Ifngr1, Spcs2, Dusp6, Tapbp, Npm1, Nfkb1, Hsd17b4, Vdac1, Hnrnpu,
Hnrnpa0, Csrp1, Itih4, Rpn1, Itga8, Iqgap1, Impdh2, Smad4, Mtm1, Nedd4, Tmed2, Serinc1, Cd44, Dusp1, Rpl3, Rheb, C3, Cyc1, Lyve1, Arf6, Rpl22l1, Mob1a, Csde1, Ppp4c, Efemp1,
Tjp1, Ogn, Ppa1, Slc25a3, Fat1, Mrfap1, Sf3b1, Srsf5, Anapc5, Sdc1, Gucy1b1, Gps1, Gclc, Atp5f1a, Gde1, Eif5, Gdi2, Fhl1, Pdha1, Srsf1, Uqcrc2, Add3, Sp3, Psap, Rpl36,
Capza2, Nop10, H2az1, Tsc22d3, Nars1, Lamp2, Selenbp1, Ptprb, Vapa, Psmd8, Spop, Rpl19, Paics, Bzw1, Itga6, Mtpn, Rpl18, Actg1, Ptprf, Tcp1, H3f3a, Fermt2, Rap1b, Cyp2s1, Krt19,
Cav2, Errfi1, Rpl6, Hspd1, Rpl7a, Sqstm1, Col4a1, Rpn2, Atp8a1, Rps2, App, Rab18, Asah1, Atp11a, Oat, Pgk1, Dstn, Dag1, Rhoa, Ldha, Lrrk2, Pakap, Calcrl, Cd9, Arl6ip1,
Hadh, Rack1, C1qbp, Rad21, Pcbp2, Ywhaq, Cdc50b, Rac1, Usp10, Gucy1a1, Pi4k2b, Serp1, Eif4a2, Pabpc4, Rpl22, Ghitm, Rbm7, Sema3c, Eif4a1, Myc, Hnrnph2, ADH1A, Alcam, Amd1, Smim15,
Rps8, Actr3, Cct2, Mbnl1, Eif3k, Ier2, Ctnnb1, Ctsh, Cggbp1, Canx, Eef1g, Kif5b, Rpl12, Rtkn2, Cd14, Glud1, Rps10, Hacd3, Oga, Qrich1, Hsp90b1, Tspan13, Eef1a1, Sh3bgrl, H3f3b,
Pum1, Rfk, Cct6a, Npc2, Pdia3, Cd24a, Ubl3, Clptm1l, Fasn, Lbr, Snrpd2, Ubc, Itpripl2, Selenop

Down-regulated or lower (229):
Ablim3, Ace, Actc1, Actn4, Adgrf5, Ager, Agpat4, Akap12, Alas2, Aldh1a1, Alox5ap, Anxa5, Aplnr, Aqp1, Arhgdia, Arl3, Arpc3, Atf5, Atp5mk, Atp5pd, Atp5pf, Atp6v0c, Bag1, Bgn, Bpifa1,
Calm1, Calr, Capns1, Ccl5, Cd74, Cd99, Cdc42bpg, Cetn3, Cfl1, Chchd10, Chchd2, Chmp2a, Cnn2, Cnn3, Col4a2, Cox17, Cox6c, Coxfa4, Crip1, Crip2, Cryab, Ctdsp1, Cyb5a, Cyb5r3, Dad1,
Dbi, Dpt, Drap1, Drc12, Dynll2, Ecscr, Edf1, Egfl7, Egr1, Ehd4, Elovl1, Emp3, Esam, Fabp5, Fcer1g, Fkbp2, Foxj1, Fth1, Fxyd5, Gabarap, Gimap4, Gnai2, Gng11, Gng5, Gpihbp1,
Gprc5a, Gpx3, Gstm1, Gstm2, Gstp1, H2bc4, Hcfc1r1, Higd1c, Higd2a, Hspb1, Icam2, Id1, Ier3, Ifitm1, Ifitm2, Ifitm3, Ift43, Igfbp2, Igfbp7, Ighg1, Inmt, Iscu, Isg20, Kdelr2, Krt80,
Krtcap2, Lamp1, Lcn2, Lgals1, Lhfpl6, Lrrc8a, Ltb, Ly6e, Map1lc3a, Mapk3, Mfap4, Mgp, Mlf2, Myh9, Myl12a, Myl7, Myl9, Ndufa1, Ndufa12, Ndufa2, Ndufa3, Ndufa5, Ndufa6, Ndufb10, Ndufb3,
Ndufb7, Ndufc1, Ndufs6, Ndufv3, Nedd8, Nfkbia, Nherf2, Nr2f6, Nupr1, Ost4, Pcdhga10, Pdcd5, Pdlim2, Pdpn, Pebp1, Phlda1, Pltp, Plvap, Podxl, Polr2k, Polr2l, Ppib, Ppp1r14a, Prdx5, Prelp,
Prr13, Psmb6, Psmb7, Rabac1, Ramp2, Rpl21, Rpl23, Rpl27a, Rpl38, Rpl41, Rplp1, Rplp2, Rps13, Rps14, Rps23, Rps24, Rras, S100a10, S100a11, S100a13, S100a16, S100a4, S100a6, S100a8, S100a9,
Sat1, Scgb1a1, Scgb3a1, Scgb3a2, Scnn1a, Sdc4, Sec61g, Selenok, Selenow, Sem1, Sema3g, Septin4, Sftpa1, Sftpb, Sftpd, Sh3bgrl3, Smdt1, Snhg8, Snrpe, Snx3, Sod1, Sparc, Spock2, Srp14, Tagln,
Tax1bp3, Tbca, Tbcb, Tcf21, Tgfb1i1, Thbd, Tle5, Tma7, Tmem176a, Tmem212, Tmem256, Tmsb10, Tnnt2, Tns2, Tomm6, Tppp3, Tpt1, Tyrobp, Uba52, Ubxn1, Uqcr11, Uqcrb, Uqcrh, Vamp8, Vat1,
Vti1b, Wbp2, Wfdc2, Ypel3

Gene list: MYC OE MOUSE GSE10954 CREEDSID GENE 184
Study: GSE10954
